Gene set: Glucocorticoid Steroid Regimens Dystrophic GSE95682 2
Species: Mus musculus
Database: Enrichr library RNAseq Automatic GEO Signatures Mouse
Study: GSE95682
Set type: genes differentially expressed between conditions of a GEO RNA-seq study

Up-regulated or higher (250):
Rps17, Fabp4, Nckap1, Pfkfb3, Txnip, Rps25, Acot2, Rpl37a, Rplp1, Cxcl12, Calm2, Uba52, Clip1, Six4, Cav1, Cyp2e1, Gprc5c, Rpl6, Bmpr1a, Cd36, Hba-a1, Bace1, H60b, Podn, Per2,
Gm9625, Trf, Naa50, Chp2, Gm15501, Comp, Psmd8, B3galt2, Myoc, Fat4, Kirrel1, Hcar1, Rpl26, Timp2, Pdk4, Tnni1, Acvr1c, Dgat2, C3, Rps5, Rps3, Dcn, Col14a1, Nedd4, Prelp,
Rpl4, Rpl23a, Tbc1d4, F13a1, Phlda3, Gpam, Ipo13, Per3, Eda2r, Rps27, Clec14a, Fzd4, Mgll, Pank3, Ahnak2, Gm7336, H1f2, Rps28, Nr1d1, Slc6a6, Cd209f, Btnl9, Chtf8, Adipor2, Rpl35a,
Rasd2, Igf1, Cidec, Lgals12, Rps12-ps3, Igfn1, Abcd2, Serpinb6a, Rps4x, Nr1d2, Rps23, Rps18-ps6, Zcchc24, Tpt1-ps3, Cilp, Serping1, Myh7, Cavin2, Myl2, Mup10, Gas1, Rpl14, Ifi27l2a, Cfd, Cpa3,
Trarg1, Svep1, Hspb8, Rps10, Mgst3, Ncapd2, Stbd1, Igfbp4, Rpl19, Ppfibp2, Ctrc, Gm7536, Fcgrt, Eif3f, Rpl18, Creb5, Inmt, Map1lc3a, Rhobtb1, Rpl18a, Tigar, Hlf, 3425401B19Rik, Smyd2, Elob,
Adipoq, Rgs5, Neb, Mllt3, Rpl36, Mcpt2, Myl3, GM10800, Rpl30, Rpl13, Cma1, Rpl32, Eef1a1, Rps16, Rps29, Rps15, Cdon, Plin1, Tmem64, Castor2, Ankrd23, Eef2, Clic5, Abca8b, Rplp0,
Eif3h, Rpsa, Ca3, Siglec1, Slc25a42, Ccl21a, Rps6, Tln1, Blzf1, Myoz2, Tpt1, Rpl31, Cygb, Irs1, Angptl2, Scarb2, Rpl7, Nr3c1, Chst1, Ppargc1b, Rpl17, Fbxo32, Rpl23, Pck1, Usf3,
Hipk2, Rpl13a, Mylpf, Rpsa-ps10, Pnpla2, Shisa2, Fth1, GM10801, Hspb7, Timm23, Eif1, Retn, Fam13a, Tef, Cat, Abca8a, Ctdsp2, Rpl10-ps3, Rpl39, Rps20, Rpl37, Cpt1a, Rps19, Lyve1, Gm10275,
Rack1, Mtss2, Slc7a2, Rpl9, Rpl41, Ky, Rps8, Fnip1, Pltp, Myl1, Cd209b, Sh3rf2, Ogn, Rora, Rps14, Slc27a1, Gstt2, Dbp, Mylk4, Selenop, Acacb, Nmrk2, Mmd, Wnk2, Ptpn14,
Rpl27a, Naca, Rps11, Gprc5b, Glb1l2, Hbb-bs, Aff3, Rps21, Gpx3, Rnf144a, Tmem106b, Calm1, G0s2, Trib2, Rps24, Ube2d1, St3gal2, Npr3, Cpeb4, Rps2-ps10, Gm15500, Rpl34, Amot, Rpl8, Gsn

Down-regulated or lower (250):
6430548M08Rik, AC152063.15, Ackr3, Adam8, Adamts4, Adamts9, Adarb1, Aff1, Agt, AI607873, Alpk2, Alpl, Amd1, Ampd3, Ank2, Ankrd10, Ankrd9, Arhgap24, Arid5a, Arrdc2, Arrdc3, Atf3, Auts2, Bcl2l1, Bmal1,
Brwd1, Btg2, Cacna1d, Camta1, Card14, Cblb, Ccdc9, Ccn2, Ccnl1, Ccr5, Cdkn1a, Cebpd, Cep85l, Chd7, Chka, Cimap1d, Cnksr3, Col1a1, Col24a1, Col4a1, Col4a2, Col5a1, Col5a3, Col7a1, Cpne8,
Csf2rb2, Csrnp1, Cxcl14, Cyb561, Dab2ip, Ddit4, Dmpk, Dot1l, Dusp1, Egfr, Egr1, Lbp, Ell2, Enah, Errfi1, Fam107a, Fam117b, Fgfr3, Fgl2, Filip1, Fkbp5, Fnbp4, Fndc3b, Fos, Fosl2,
Foxo1, Foxo3, Frmd4b, Fry, Gadd45g, Galnt17, Glul, Gm10052, Gm13889, Gm17132, Gm21769, GM21897, Gm42669, Gramd1a, Gramd1b, Greb1, Hbegf, Hhatl, Hnrnpdl, Hnrnph1, Hr, Ice1, Ier5, Ifi202b, Ifi204,
Ifi205, Ifrd1, Il15ra, Il17ra, Il1r1, Il4ra, Ip6k3, Itga5, Jmjd1c, Junb, Klf13, Klf15, Ldlr, Lilrb4b, Lnx2, Lpin3, Lrig1, Luc7l, Lvrn, Mafb, Maff, Mafk, Man2a1, Map3k6, Map3k8,
Gck, Mcf2l, Med26, Medag, Mical2, Mid1ip1, Mideas, Midn, Mpp3, Mt1, Mt2, Psap, Myh9, Myo1e, Nfil3, Nfkbia, Nfkbiz, Myc, Nop56, Notch4, Nox4, Npas2, Nrep, Osmr, Otud1,
Pag1, Pcnt, Pcsk5, Pde4b, Pfkfb4, Pgs1, Piezo1, Pign, Pitpnc1, Pld1, Plod2, Pnpla3, Ppp1r3c, Prodh, Ptpn1, Pvr, Rapgef5, Rbm25, Rbm39, Rcan1, Reg2, Resf1, Rgcc, Rhob, Rin3,
Zfp36, RP24-560O24.2, Rrad, Rsrp1, Runx1, Safb, Safb2, Sash1, Sat1, Sbno2, Scd2, Sdc4, Sema6b, Sema7a, Septin9, Serpina3n, Serpine1, Setdb2, Sfpq, Sfswap, Sh3bp2, Sik1, Slc10a6, Gda, Slc37a4,
Slc38a2, Slc39a10, Slc39a14, Slc43a3, Slc7a8, Sned1, Snrnp70, Socs3, Xdh, Sox4, Sox9, Sphk1, Spon1, Sptbn5, Srrt, Srsf11, Srsf5, Srsf6, Srxn1, Stat2, Stat3, Sulf1, Tacc2, Tead3, Tead4,
Tet2, Tgm2, Thbd, Tiam2, Tinagl1, Tiparp, Tle1, Tnfrsf12a, Tnip2, Togaram2, Trib1, Trim63, Trp53inp1, Tsc22d1, Tsc22d3, Uck2, Vcan, Vmp1, Wbp1l, Wsb1, Ythdc1, Zbtb16, Zc3h7a, Zfc3h1, Zfp697
